Organism: Homo sapiens
Source: CM4AI KOLF21J CRISPRi Gene Perturbation Atlas, Harmonizome

Up-regulated genes (264):
ZNF385A, FAM209A, MACIR, PSRC1, NEUROD2, TAS2R19, TOB2, OSTC, LRRC73, REG4, TM4SF19, UBLCP1, DEPP1, SLC9A1, HAX1, GJB1, TOMM20L, GLO1, KCNJ15, TRPV5, ADTRP, NUTM2F, PLA1A, HNRNPH1, IL40,
IL2RB, LY6S, ZNF623, SLC2A10, ETV3L, ANKRD33, EFCAB9, TCAP, NFATC2IP, ADRB1, IL10RA, PSMA3, TWIST1, MYLK2, HHATL, LCN1, DUSP10, KCNA3, GARIN1A, ZNF529, QRFP, COL6A5, SIX1, MAGED4B, CLEC19A,
KRT3, L3HYPDH, FLVCR1, BRPF1, KCNH5, SFXN3, PCDHA9, OOSP1, PDILT, CES4A, GIMAP2, DEFB106B, SNX10, GSS, PA2G4, NOTCH2NLA, PRRX1, ANKRD63, LRRN4CL, SLC47A2, NPAP1, RNF213, MYCT1, GABRA6, CKLF,
ENPP7, UBA7, MUC16, PITX3, GABPB1, SPOCK2, GSC2, SPINT4, SLC36A2, SLITRK2, SUPT20HL1, P2RX2, KLK15, PTCRA, GRIN3B, NUPR1, CGB7, TBL3, ARHGAP20, H3C13, DRD4, SPAST, H3-3B, NDST1, FAIM,
HES6, KHDC3L, GRK2, ASPA, KCNF1, MRC1, RTP3, GNAT3, IQUB, LAPTM5, MRPL23, SURF2, MS4A7, ZCCHC12, CAMP, PLPP4, SMIM45, UCP1, SYT15, OR10G3, CDH10, CPTP, RNASE6, ZNF804A, ZC3H12D,
CCL27, GLIPR1L2, C1orf50, LRRC15, EPB41L4A, B4GALNT1, RAD50, MSMP, RBM18, MAGOH, TCF24, TPSAB1, WDR88, GPR83, CD14, SLC35G6, KLHDC1, RHAG, PDCL2, KLRK1, KLHL32, FKBP1C, CRHR2, NAA16, CLEC6A,
SPAG8, PCDHGA2, SPDYE4, SEMG1, CRB1, USP5, JMJD4, BTNL2, CLEC4G, CD8A, GLYATL3, TIGIT, CRHR1, P4HA3, SPATA31H1, IL22RA1, RIPPLY2, LY6G6D, MAP2K4, JCHAIN, WDR48, SPEGNB, VTN, PCLAF, STK32A,
FOXD1, IL6, ASCL3, SLC22A14, CD19, VXN, RNF113B, PRSS33, PRSS38, ABCG5, AGBL5, PCARE, OLFML3, CHIT1, PCDHGC3, IFITM5, FGD2, HSPA1L, CHRDL2, UTS2, TNFRSF1A, RPS24, ADH1B, COTL1, FOXE3,
UBE2U, CFH, TSHZ1, GH1, WFDC10A, SYNE3, CST4, C6orf136, GRAPL, TSPYL2, SLC22A8, DCAF15, TM4SF4, IQGAP3, IRX4, KLK2, CHAD, MBD1, RXFP2, IAPP, SFXN4, CXCL13, DYNLT5, TEX26, FBXL5,
HRH4, VSIR, INPP4B, KLF1, IL16, DCAF6, CX3CR1, TUBA1C, LTK, ESPNL, CCDC17, GPN1, NR4A3, PRODH2, APOC4, ITGA8, BMX, ACTR3B, CABP4, GPAT2, FABP12, TPPP3, SPINK14, FZD1, SMIM43,
PRG4, CCR4, DLAT, RPEL1, NPIPB9, RASAL3, DPY19L3, COCH, C2orf15, FOLR1, BEND2, ITGAD, TRPC5OS, TNFRSF9

Silenced gene: NSD1
